# SEMG1

Organism: Homo sapiens
Source: CM4AI KOLF21J CRISPRi Gene Perturbation Atlas, Harmonizome

Up-regulated genes (291):
OR52E5, DQX1, ASCL1, KCNK4, RSPH4A, PKD2L1, KCNA5, KIF4B, SYCP2, LRRC31, WNT3A, ITGB3, SPDYE11, TNFRSF14, FBXO40, ABCG5, LHFPL7, SEPTIN7, CYP7B1, MYOZ1, NOS2, FAM81B, FAR1, TMEM86A, TMEM132D,
PCDHGA9, CTSH, ADTRP, NFILZ, IL36G, APOL6, DNAH12, TECPR1, ERMN, WNT16, OR10AG1, GPR78, ZMYND10, PMIS2, GPR22, SPINK9, PLSCR5, LY6H, DEFB109B, SERPINB5, AMMECR1L, TENM1, GNA15, CFAP99, TBX3,
GPLD1, TAS1R1, MAPK1, INSL4, LGALS2, HSPB7, GPR150, RGPD3, TUBA3D, PKMYT1, OR2AG1, CPA2, OBSCN, PRR35, DMBX1, CCN3, MEOX1, FDCSP, SPTBN1, FOXI2, CROCC2, IL11RA, UPK3B, CDC42SE1, MINAR2,
KCNA1, TOMM40L, LAPTM5, VSIG10, CLEC14A, SQOR, GNRHR, FARS2, CATIP, GSTM5, KLHL41, TEX12, SP100, NMBR, SMIM9, MRPL12, TSPO2, KPNB1, SAXO3, SCN2B, ADAMTSL5, CCDC38, TMEM52B, ABHD1, CCIN,
PDE5A, SLC9C2, PABPC1L2A, UTP18, RTN4RL1, SLC51B, HAO2, SPDYE4, CDIPT, TMEM229A, CFAP74, RAB7A, GATA1, OR14A2, LRRC25, LRRN4, GORASP2, CHRFAM7A, GSDMC, LGALS14, HLX, CLEC4D, CD8B, LRP2BP, LURAP1L,
SLC22A9, CFAP206, GTSF1, NUCB2, MIOS, MYL4, PRSS38, BLTP2, ART4, DES, H4C14, TBX1, OR7A17, RPA4, F2, IL1B, CCL27, HBB, SPINK13, OSMR, ITGA10, C1QTNF9, UCP3, MRPL53, PLIN1,
ARL8A, ENKD1, CDH3, CABP1, PGM5, ZNF683, ZDHHC11B, EN1, BMP3, SPI1, WDFY3, TMEM87B, CORO6, S100A5, TMIGD1, FUT5, HES3, GOLGA8R, XAF1, C1QL4, GABRA3, TRIM17, TIMM22, LRRC75B, PCDHB6,
OVOL3, F7, VN1R1, EVPL, MOS, NANOS2, SOWAHB, RNF17, ZBTB45, TBCCD1, C6orf47, OC90, GLMN, GFAP, LIG1, SLC1A2, ESR1, OR52N4, YARS1, SRL, SMIM35, UNK, TTYH1, ANKRD40CL, LY96,
SMIM36, SMARCC1, WFDC11, KCNC2, HSF4, HHEX, CCDC137, ARL4A, LOC124906892, GH1, SLC17A6, CNTFR, BGN, CRYGN, NUDT4B, FRYL, NLRP5, CRTAM, C8orf48, BRMS1, HOATZ, OGG1, LRRC56, CLK4, YTHDF3,
PENK, LST1, HTR4, PPID, CLEC2A, CRYBB1, IQCC, H1-6, CCDC121, RCE1, GMEB2, TNNI1, FAM187B, ATP8B4, FCER2, FZD1, TM2D1, C17orf78, TNC, CCDC13, TMIGD2, ACOT9, IFITM10, FAM133A, SHISA9,
LRRC37A, PLA2G4A, ITIH2, ZAR1L, GYS2, ROBO4, FMOD, ITGA7, ARHGDIB, CIMIP2B, RNF227, KRT20, TMA7B, NAPSA, CLRN1, CACNA2D4, TNFRSF19, TCEANC, AGTR1, PITX2, HTR3C, MTNR1B, CP, ACKR1, GCSAM,
ACTG2, GAD1, C17orf107, C1orf94, PIK3R6, NPIPB8, EGFLAM, TBX22, SMIM18, CXCR6, ANXA6, MASTL, SLC26A9, MYO16, UBQLNL, FAM110C
